Organism: Homo sapiens
Source: Enrichr library LINCS L1000 Chem Pert
Set type: genes differentially expressed after treatment with a drug or compound
Resource: https://clue.io/

Up-regulated or higher (90):
ABR, ACBD3, ACO2, ADAM28, APRT, AQP1, ARHGAP28, ARHGAP33, ARID4B, ASPH, ATP1B1, ATRAID, BATF, BPIFA1, CA12, CACYBP, CAPRIN1, CBFA2T2, CBLL1, CCDC144A, CCL8, CD6, CDC45, CDS2, CEP76,
CHRDL1, CIZ1, CLCN7, CLPX, CLTA, COMMD4, CPD, CR2, CXCL11, CYLD, CYP2E1, CYP39A1, DBP, DDX4, DICER1, DLGAP4, DSG2, DYNC1LI2, ECPAS, EI24, EP400, FAM149B1, FBXO24, FBXO9, FFAR2,
FRZB, FZD9, GGCX, GMNN, GPR12, HBB, HERC5, HUS1, IGF1R, IGHM, IL22RA1, KCNS3, KIAA0319L, MSX1, NAXD, NOTCH1, NPEPL1, NPRL3, NR0B1, NR0B2, NR3C1, PGM1, PKLR, PLPBP, PLS1,
PPIL2, PRDM5, REEP4, RELB, RPAIN, RTN3, SERPINA6, TAPBPL, TCF12, TDRD3, TENT4A, TJP1, TXNRD1, WSB1, ZNF329

Down-regulated or lower (33):
- ADCY2 (adenylate cyclase 2)
- ALOX12 (arachidonate 12-lipoxygenase, 12S type)
- ANKRA2 (ankyrin repeat family A member 2)
- AP1M2 (adaptor related protein complex 1 subunit mu 2)
- APC2 (APC regulator of Wnt signaling pathway 2)
- APOA1 (apolipoprotein A1)
- ARG2 (arginase 2)
- ARHGAP25 (Rho GTPase activating protein 25)
- ARHGAP26 (Rho GTPase activating protein 26)
- ARHGEF2 (Rho/Rac guanine nucleotide exchange factor 2)
- BABAM2 (BRISC and BRCA1 A complex member 2)
- BDKRB2 (bradykinin receptor B2)
- BGN (biglycan)
- CASKIN2 (CASK interacting protein 2)
- CD47 (CD47 molecule)
- CDH18 (cadherin 18)
- CEP135 (centrosomal protein 135)
- CHST3 (carbohydrate sulfotransferase 3)
- CIB2 (calcium and integrin binding family member 2)
- CROCC (ciliary rootlet coiled-coil, rootletin)
- DNAH17 (dynein axonemal heavy chain 17)
- DYRK1B (dual specificity tyrosine phosphorylation regulated kinase 1B)
- EED (embryonic ectoderm development)
- EHD1 (EH domain containing 1)
- FOLH1 (folate hydrolase 1)
- HHLA1 (HHLA1 neighbor of OC90)
- JMJD6 (jumonji domain containing 6, arginine demethylase and lysine hydroxylase)
- NMT1 (N-myristoyltransferase 1)
- NOP14-AS1 (NOP14 antisense RNA 1)
- NOSIP (nitric oxide synthase interacting protein)
- PTPRC (protein tyrosine phosphatase receptor type C)
- SMAD3 (SMAD family member 3)
- STAT5B (signal transducer and activator of transcription 5B)

Gene set: CPC006 A375 24H-akti-1/2-9.1
